icSARA deltaORF6_60Hour_23365422_GSE33267
Homo sapiens, Harmonizome dataset GEO Signatures of Differentially Expressed Genes for Viral Infections

Study: GSE33267
Link: http://www.ncbi.nlm.nih.gov/geo/query/acc.cgi?acc=GSE33267
Set type: virus perturbation
Association: gene-virus associations by differential expression of gene following viral infection
Measurement: gene expression by microarray

Increased expression (300):
ASGR2, ALDH3B2, ZNF226, NGF, AR, ENKUR, SNX11, HEMK2, DHX8, KRABD3, ORC6, SH3RF3, PEX13, BACE1, HES3, CRYBA2, LINC02897, TMEM41B, UCHL1, DUSP8, ROS1, ADM2, SIGMAR1, MYO5B, MRGPRG,
HPS6, PGC, GALNT2, OR2M4, SCNN1D, SSRP1, ANKLE1, OXSM, HOXA11, ABHD14B, STARD4, FAAH2, ZNF385A, ZBTB7A, PITX3, KLC4, PGA3, ISCU, RBM47, GPRC6A, VCX2, SRPX2, CPA3, ZNF738, ART3,
FMNL2, MON1A, RPL39L, PPP1R1C, SACK1F, MINPP1, TNFSF14, DNAJB1, HOXA2, PIK3R3, POU2F3, COA1, PROM2, TCL1A, MSH5, APIP, SDAD1, DACH2, GUSB, PHF20, HLA-DPA1, PLA2G4F, FAM151B, RBAK, LINC00165,
MT2A, HEG1, NOTO, PRR11, ACTN2, DDX19A, HARBI1, TIPARP, CPSF2, ANKRD23, SLC12A7, MED1, CSN1S1, ANKRD40, SAMTOR, SPANXN3, RHEBL1, INPP5J, GGACT, LCORL, IRX2, C8orf74, MTO1, FGF19, FRAS1,
B3GALNT2, EWSAT1, FIGLA, MOG, TJP3, DHFR2, GNL3, BZW1, RBBP9, TLK2, RDH16, TMEM60, RHOD, THY1, RMND5B, CORO1B, YY1, QPCTL, PDCD5, ABCA5, HLA-DQB2, SSTR2, CHST12, OR5L1, HCN3,
TMEM196, TLR2, MED31, DCLRE1B, NODAL, DLX2, PSG4, PANK4, HOXC4, NSUN7, SOCS3, IFT172, PNN, YWHAZ, LOC401242, RABGAP1, OR8D4, DCAF17, ZIC3, ACSM3, PTX3, PART1, BCAR1, PRKAA1, TIAM2,
NECAP2, THBS1, ADAM32, GTPBP3, SMTNL2, AP5B1, AGFG2, PIGS, TCEAL5, CYP11A1, C6orf47, ZNF70, ASPHD1, ZNF223, SUPT7L, FAM53C, CEBPB, MAP3K15, BMP2, KICS2, MORC2-AS1, C22orf31, HEMGN, NOTCH1, ASCL3,
PPP1R15B, MAJIN, PABPN1L, HOXC10, EFR3A, DYNC1LI1, PSMB9, SMOC2, C18orf54, RTN4RL1, HCP5, ASPA, MS4A5, SLF1, TRIM25, KRTAP1-1, HSD17B10, DCLK3, LIN54, ZNF235, ENO1, OGDHL, NDRG4, TMEM154, RPRM,
RNASE10, KDM3B, ZYG11B, NOL6, KRTAP9-3, AQP9, SLCO4A1, SPATA46, TMX1, SLC19A1, TRPM4, ZNRF3-AS1, ZNF830, LONP1, LPAR3, SP140L, ABCA1, IFIT3, EFCAB11, ACTR1A, TMT1A, CDRT15, DTX2, G6PD, TMEM121,
MCF2L, GC, DPY19L1, SLC2A6, SRD5A3-AS1, PKM, SLC16A9, CHST10, BATF2, FECH, PKDREJ, FLRT3, IFITM2, ARL8A, SAMD9L, NTM, TP53I3, TERT, JPH3, TRIM45, ZBTB7B, LDLRAD1, OR8A1, HLA-DRA, JPH4,
ATP2B4, NUDT16, AIFM3, FAM193A, DENND2C, RPA2, SSTR3, ESCO1, H2AC14, CSPP1, ALG3, OSTM1, ABCB10, KRTAP4-2, TNFSF10, PRSS42P, STX16, SH3GLB2, SLC4A4, WDCP, BCL7C, KLF4, LOC286071, ATF7IP, LOC643623,
PTPN21, PSD, TPD52L1, IRS2, WAPL, XKR4, PVRIG, PHF23, PDZK1, RANBP9, TRPV6, SGSH, MAPK15, PDZD11, RNPEP, NOTCH4, C16orf82, SAXO2, SCYL3, GRAMD1C, BRAF, COL1A1, AQP5, NR4A1, SEPHS1

Decreased expression (300):
DAPK1 RALGPS1 ABHD1 LOC100129361 PCNX1 AZIN1 TRIM28 ENTPD7 RTN3 ZFP14 SDK1 KCTD8 PSAPL1 ACSF2 HTR3C EDNRA CP IPO13 SPRYD4 PCSK5 SLC25A26 CDPF1 NEU4 SEPTIN11 RNASEL
LOC100506125 ADAM2 EBI3 RAMP3 SYT14 SEC22C S100A6 LYZL4 HAUS1 MAPK11 TSTD2 SCP2 NACC2 AMBN SPATA25 OPRM1 ALKBH6 POPDC2 RPL18A LINC00307 UBE3D APEH OR2A9P ZFP92 ARHGEF11
EPM2AIP1 HAGH MRPL24 ARL11 GPBP1L1 LOC100288152 PRR23A SPATA13 ZCCHC24 TCN1 PURG PARP14 IFT70B FCGR1A APOBEC3C FDCSP CARMIL1 HAO2 NEK11 KCNG1 POLR3D FERD3L GABBR2 ETV6 RNF130
ADAMTS13 CSPG4P1Y SETDB1 RRN3P1 SLC25A44 ALAS1 SLC29A2 SORBS3 MLIP BAG3 ELAPOR1 CDC34 EMC1 HDGFL3 APOH PPP6C FBXO48 SLC35B4 SH2B2 RNGTT ABRACL DLX1 RAPGEF3 ALG13 LAPTM4B
ING4 BOLA3-DT DENND4A FLRT1 CCP110 MARVELD1 LGALS7 THYN1 RIPK3 VSIG10 MOGAT2 ZSWIM1 MYBPH CH25H PDIA6 GPR62 PADI3 GMPR RUNX1T1 MZF1 LOC440895 TMSB15B HSBP1 C10orf62 NPM1P7
SOWAHD SSBP3 COPB1 ERC2 EPHA4 TNNI1 FLJ22184 HPS4 CD300LG CAMSAP1 H4C5 ACTA1 EYA2 EHBP1 LCMT1 LINC02210 TTC34 UGT1A6 ALDH2 MPP4 TTC29 DUOX1 TMIGD1 FRS2 VRK1
PTAR1 COPS7A SLC41A3 F11R GALNT10 C2CD2L LOC91450 HDAC1 TMTC2 TASL NDRG3 LAT NREP ACTR8 TK1 TMEM191B TONSL SLC25A23 TXN PRG4 GAMT AAMP LOC727944 BORCS6 MFNG
KRT5 GCC2 BLOC1S4 TIGD7 B3GAT1 VMA22 OR51M1 LOC100287166 HEBP1 SLC22A11 SERHL2 GSTA4 DPAGT1 MLST8 NRM OR1G1 CABP1 TRIM24 CIMAP1D MMACHC PIK3CD MTA3 PPP1R3E UCN2 OSR1
DDX42 ARL2 LINC01588 FBXO9 CEP164 ZFYVE21 HRAS PIGX NT5C2 ZBTB9 SLC16A2 FGD5-AS1 BBC3 CCDC51 OR8G1 TSC2 GCN1 ANG ZSWIM2 PTS ANKRD27 ERICH6B IFNAR1 SRPX ADRA2B
BRF2 IGFBP7 WBP11 CCDC40 CD59 GNG3 RAB3C SACM1L ADH7 PLCG1 CASP8AP2 ARHGEF15 AP3B2 GGN MCCC2 HMGN5 TOB1 PRNT PBXIP1 ATP13A5 MAL PDGFRL MIF SYDE2 FGFR2
ZNRF2 DZANK1 CD302 TRIB1 GALNT11 PLA2G4A LRRC40 MFSD12 GBP4 CDX2 LINC03122 POLDIP3 PATL2 OTUD5 CSHL1 SPRY1 PEMT PPP1R12B IL7 FLJ42627 C11orf68 LEFTY2 ZNF358 DHH SSR4
EXOSC9 RBFA SIRT4 PIGZ IDNK OR51B6 PSMA1 MDP1 SLC38A4 OR7C2 ANAPC15 SLC16A5 CYP4F11 RADX PRR16 GNAT1 CCDC28B TAP1 ARL15 ZNF576 KIAA0319L WIPI2 RGS13 CRH CEP128
